Gene list: Gemfibrozil_NCI-H596
Species: Homo sapiens
Database: Harmonizome dataset Tahoe Therapeutics Tahoe 100M Perturbation Atlas
Description: Gemfibrozil perturbation in NCI-H596 cell line (Tahoe Therapeutics)
Set type: drug perturbation
Association: gene-drug perturbation associations by differential expression of gene following drug perturbation
Measurement: gene expression by RNA-seq

Increased expression (100):
HSPA5, FN1, HSP90AB1, GAPDH, PDE4D, HSP90B1, CDH11, ASPH, BTBD9, SPTBN1, HNRNPC, ATXN1, PLCB1, DSCAM, LDHA, HUWE1, GMDS, CALR, ZBTB20, GBE1, NDRG1, TTC3, MYO1E, LIMCH1, FAT1,
GOLGB1, HERC4, IGFBP3, RASSF8, CUX1, CREB5, NPAS2, APLP2, RBM39, CSNK1A1, EEF2, TPT1, NCOR1, CERS6, PRELID2, PTK2, EIF4G3, RAB1A, ITGB1, INTS6, ERC1, SPAG9, JMJD1C, VMP1, TEAD1,
PRRC2B, SEMA3A, LMO7, HNRNPA2B1, SEPTIN9, SH3KBP1, ZC3HAV1, MCL1, TRIO, CANX, EIF4G2, ANXA2, IGF2BP3, FMNL2, ADIPOR2, GPC6, PHLDA1, KMT2C, SLC7A11, NAV2, PTPRM, SLC38A2, RAB10, UTRN, COG5,
DST, MBNL1, PABPC1, PLOD2, APP, COL8A1, ARIH1, CDC42BPA, YWHAG, EPHA4, COL5A2, AKT3, ERBIN, ANKRD11, BASP1, P4HA1, NFAT5, PTBP3, FTH1, TOP1, SBF2, DNAJA1, EIF1, NF1, FNIP1

Decreased expression (100):
- INHBA (inhibin subunit beta A)
- TMSB10 (thymosin beta 10)
- LIMS1 (LIM zinc finger domain containing 1)
- THSD4 (thrombospondin type 1 domain containing 4)
- TBC1D8 (TBC1 domain family member 8)
- AKAP12 (A-kinase anchoring protein 12)
- ITCH (itchy E3 ubiquitin protein ligase)
- STC1 (stanniocalcin 1)
- MYCBP2 (MYC binding protein 2)
- EFNA5 (ephrin A5)
- ALCAM (activated leukocyte cell adhesion molecule)
- MAML3 (mastermind like transcriptional coactivator 3)
- APBB2 (amyloid beta precursor protein binding family B member 2)
- KDM2A (lysine demethylase 2A)
- EXT1 (exostosin glycosyltransferase 1)
- PDE3A (phosphodiesterase 3A)
- PKM (pyruvate kinase M1/2)
- SAMD4A (sterile alpha motif domain containing 4A)
- GLIS3 (GLIS family zinc finger 3)
- RBPJ (recombination signal binding protein for immunoglobulin kappa J region)
- PHLDB2 (pleckstrin homology like domain family B member 2)
- OSMR (oncostatin M receptor)
- WDFY3 (WD repeat and FYVE domain containing 3)
- PYGL (glycogen phosphorylase L)
- VCL (vinculin)
- COL6A2 (collagen type VI alpha 2 chain)
- LRRFIP1 (LRR binding FLII interacting protein 1)
- RPL35A (ribosomal protein L35a)
- CDKL5 (cyclin dependent kinase like 5)
- DOCK5 (dedicator of cytokinesis 5)
- TAX1BP1 (Tax1 binding protein 1)
- ROBO2 (roundabout guidance receptor 2)
- PUM2 (pumilio RNA binding family member 2)
- MBNL2 (muscleblind like splicing regulator 2)
- EMP1 (epithelial membrane protein 1)
- UBE2E2 (ubiquitin conjugating enzyme E2 E2)
- ZNF292 (zinc finger protein 292)
- MMP1 (matrix metallopeptidase 1)
- TIMP1 (TIMP metallopeptidase inhibitor 1)
- RAI14 (retinoic acid induced 14)
- DTNA (dystrobrevin alpha)
- MARCKS (myristoylated alanine rich protein kinase C substrate)
- SLC2A1 (solute carrier family 2 member 1)
- YWHAZ (tyrosine 3-monooxygenase/tryptophan 5-monooxygenase activation protein zeta)
- MRPS6 (mitochondrial ribosomal protein S6)
- LTBP1 (latent transforming growth factor beta binding protein 1)
- KCNQ5 (potassium voltage-gated channel subfamily Q member 5)
- SOX6 (SRY-box transcription factor 6)
- ACTN1 (actinin alpha 1)
- P4HB (prolyl 4-hydroxylase subunit beta)
- SPIDR (scaffold protein involved in DNA repair)
- RPS6 (ribosomal protein S6)
- PSD3 (pleckstrin and Sec7 domain containing 3)
- ATP9B (ATPase phospholipid transporting 9B)
- JAK1 (Janus kinase 1)
- RICTOR (RPTOR independent companion of MTOR complex 2)
- PTPN12 (protein tyrosine phosphatase non-receptor type 12)
- REV3L (REV3 like, DNA directed polymerase zeta catalytic subunit)
- AOPEP (aminopeptidase O (putative))
- ITGA2 (integrin subunit alpha 2)
- PM20D1 (peptidase M20 domain containing 1)
- DPP10 (dipeptidyl peptidase like 10)
- ATP2B1 (ATPase plasma membrane Ca2+ transporting 1)
- FLNB (filamin B)
- PITPNC1 (phosphatidylinositol transfer protein cytoplasmic 1)
- ANO6 (anoctamin 6)
- DOCK4 (dedicator of cytokinesis 4)
- NRXN3 (neurexin 3)
- NAV1 (neuron navigator 1)
- PRKG1 (protein kinase cGMP-dependent 1)
- RABGEF1 (RAB guanine nucleotide exchange factor 1)
- RTN4 (reticulon 4)
- WSB1 (WD repeat and SOCS box containing 1)
- S100A10 (S100 calcium binding protein A10)
- MEIS2 (Meis homeobox 2)
- RPL5 (ribosomal protein L5)
- OGA (O-GlcNAcase)
- GIGYF2 (GRB10 interacting GYF protein 2)
- MKLN1 (muskelin 1)
- MARCHF7 (membrane associated ring-CH-type finger 7)
- ANKRD10 (ankyrin repeat domain 10)
- RPL23 (ribosomal protein L23)
- TCF12 (transcription factor 12)
- GPHN (gephyrin)
- RPS8 (ribosomal protein S8)
- ANTXR2 (ANTXR cell adhesion molecule 2)
- PRKAA2 (protein kinase AMP-activated catalytic subunit alpha 2)
- FOXP1 (forkhead box P1)
- DENND1A (DENN domain containing 1A)
- VIM (vimentin)
- H3-3B (H3.3 histone B)
- TMEM165 (transmembrane protein 165)
- NAP1L1 (nucleosome assembly protein 1 like 1)
- RPLP1 (ribosomal protein lateral stalk subunit P1)
- PDLIM5 (PDZ and LIM domain 5)
- HOOK2 (hook microtubule tethering protein 2)
- RPL37 (ribosomal protein L37)
- EPB41L2 (erythrocyte membrane protein band 4.1 like 2)
- HDAC4 (histone deacetylase 4)
- FNDC3A (fibronectin type III domain containing 3A)
